CPC016 MCF7 24H-r(+)-skf-81297-10.0
Homo sapiens, Enrichr library LINCS L1000 Chem Pert

Set type: genes differentially expressed after treatment with a drug or compound
Resource: https://clue.io/

Up-regulated or higher (27):
ADA, ADH5, AMACR, APEH, ASRGL1, ATXN1, BCR, CAPN10, CAV2, CDHR1, COL4A3, CRTC1, CYP2E1, ERLIN1, GRID2, ID3, IL16, ISG20, LAMB4, MAPKBP1, OPRM1, PPIA, PTK2B, SLC27A3, SNCA,
STK10, TRIM13

Down-regulated or lower (12):
PSME2, HUNK, NQO2, RREB1, LHCGR, PTMA, RPA1, REEP4, GFUS, ARIH2, HUS1, NPEPL1
